# ECH1

Organism: Homo sapiens
Source: CM4AI KOLF21J CRISPRi Gene Perturbation Atlas, Harmonizome

Up-regulated genes (196):
OSTN, CATSPERD, ASGR2, SLC25A45, FGD3, HSF4, CARNS1, PAX2, WDR64, GCOM1, LRRK2, KNG1, CLEC5A, TRIM31, FNDC5, RTL5, BCL2L15, KCNJ1, NUDT5, LAIR1, ANXA8, SPOCK2, CD8B2, SIX6, ZNF705A,
HIC1, FOXK1, IMPA1, CHRDL2, HES5, PCDHGB1, SPINK6, SLC6A2, MYZAP, KIF4B, ADAM29, TRIP6, BNC1, TMEM40, DCST1, PADI6, WEE2, RNASE6, ARID3C, SCRT2, KHDC3L, JPH1, RNF223, LTBP2, PPBP,
ZNF556, TRIAP1, TMEM139, NLRP3, LOC107986837, ATOH1, TENT5A, GALNT10, CHGB, ABI3, GPR142, CCL5, USH1G, SLC6A4, VEGFC, PPP1R14D, AKAP9, FOXP2, MLANA, FAAP100, MAPK11, ATP1A4, ZMYND12, CIMIP2B, GALR2,
TMEM209, GP1BB, LYZL1, TRADD, NEXMIF, C20orf202, TNFRSF19, ETF1, EXOC3L1, FOXA2, SIX2, GLT1D1, KCNT1, SDHC, FXYD2, IL40, R3HDML, DDX42, OR14A2, CARD18, ZNF32, LGALS7B, LRRC25, NAT16, DLL4,
NDRG1, CDCP2, CTXND1, TSPAN32, TGM4, MSLN, GPR37L1, PGAM4, OOSP1, H4C14, APOC4, LSP1, ECHDC1, FAM9B, SH2D7, ZNF398, DSCC1, TBC1D28, CACNG2, LGI1, FIRRM, OLIG2, PRODH, NAPSA, TEX13C,
CCDC187, TEX14, SLC30A8, POTEM, CNGB1, SPATA25, TAS2R3, RS1, AGXT2, CFHR3, APOBEC4, FUT5, TSPAN1, TTLL8, SOWAHB, NPTX2, ITGA11, ZAR1, MRC1, CD79A, TMIE, SPDYE10, POU2AF1, IL1R1, TMEM238L,
TCIM, HPRT1, CCNO, CDK5RAP3, THBD, ANKRD61, MAB21L1, MAGEB17, SPATA31H1, CFAP157, KXD1, MYOCOS, RTN4RL1, B4GALNT1, TMPRSS13, TMEM243, FBXO36, NXNL1, ODAPH, LRRN4, MS4A14, FRG2C, PHOSPHO1, BTN1A1, CTSW,
RASGRP4, ISLR, TUBGCP5, CHRM1, SERTM2, MORN5, TXLNA, GALNT5, KRT17, LAMP5, COL4A6, CCNI2, GFI1B, RFPL3, PRB4, SIPA1, C1orf87, KAT6A, OSGIN1, C1QTNF1, PCDHA10
